# LJP006 A375 24H-geldanamycin-3.33

Organism: Homo sapiens
Source: Enrichr library LINCS L1000 Chem Pert
Set type: genes differentially expressed after treatment with a drug or compound
Resource: https://clue.io/

Up-regulated or higher (72):
ASS1 ATF3 BAG2 BAG3 BRD2 BTG2 CBLB CCND2 CCNG1 CDC50B CDKN1A CFB CITED2 COBLL1 CRYAB CYP51A1 DDB2 DDIT3 DHRS7 DNAJB1 EIF4B FAS FDXR FOSL2 FTH1
FXR1 GADD45A GAS6 GJA1 GLUL H1-2 HSP90AB1 HSPA1A HSPA4L HSPA6 HSPH1 LOXL1 MDM2 MFAP5 MTSS1 NDRG1 NUPR1 P4HA2 PLTP PLXNB2 POLR1D RCN1 RGS1 RGS2 RND3
RORA RPL31 RPS27L S100A8 SERPINF1 SERPINH1 SLC2A3 SLC39A14 SPR STAR SUSD4 TNFRSF10B TOX TOX3 TRIM22 TTC39A USP3 WSB1 XIST YPEL5 ZMAT3 ZNF331

Down-regulated or lower (131):
- ACP6 (acid phosphatase 6, lysophosphatidic)
- ALDH1A3 (aldehyde dehydrogenase 1 family member A3)
- ANK3 (ankyrin 3)
- APOLD1 (apolipoprotein L domain containing 1)
- ASF1B (anti-silencing function 1B histone chaperone)
- ASPH (aspartate beta-hydroxylase)
- ATAD2 (ATPase family AAA domain containing 2)
- ATXN1 (ataxin 1)
- AURKB (aurora kinase B)
- BCAR3 (BCAR3 adaptor protein, NSP family member)
- BRCA1 (BRCA1 DNA repair associated)
- C1QTNF3 (C1q and TNF related 3)
- CBFB (core-binding factor subunit beta)
- CCNA2 (cyclin A2)
- CCND1 (cyclin D1)
- CCNE2 (cyclin E2)
- CCNF (cyclin F)
- CD24 (CD24 molecule)
- CD74 (CD74 molecule)
- CDCA3 (cell division cycle associated 3)
- CDCA4 (cell division cycle associated 4)
- CDH19 (cadherin 19)
- CDK1 (cyclin dependent kinase 1)
- CDK2 (cyclin dependent kinase 2)
- CEMIP2 (cell migration inducing hyaluronidase 2)
- CENPA (centromere protein A)
- CEP55 (centrosomal protein 55)
- COL4A1 (collagen type IV alpha 1 chain)
- COL4A2 (collagen type IV alpha 2 chain)
- COL9A3 (collagen type IX alpha 3 chain)
- CSGALNACT1 (chondroitin sulfate N-acetylgalactosaminyltransferase 1)
- CXCL14 (C-X-C motif chemokine ligand 14)
- DCBLD2 (discoidin, CUB and LCCL domain containing 2)
- DCK (deoxycytidine kinase)
- DKK1 (dickkopf Wnt signaling pathway inhibitor 1)
- DPY19L1 (dpy-19 like C-mannosyltransferase 1)
- DTL (denticleless E3 ubiquitin protein ligase adapter)
- DUSP4 (dual specificity phosphatase 4)
- DUSP6 (dual specificity phosphatase 6)
- DYNLT3 (dynein light chain Tctex-type 3)
- EDNRB (endothelin receptor type B)
- EFNB2 (ephrin B2)
- ELK3 (ETS transcription factor ELK3)
- ENO1 (enolase 1)
- EREG (epiregulin)
- ETV1 (ETS variant transcription factor 1)
- F2RL1 (F2R like trypsin receptor 1)
- FABP5 (fatty acid binding protein 5)
- FABP7 (fatty acid binding protein 7)
- FEN1 (flap structure-specific endonuclease 1)
- FOSL1 (FOS like 1, AP-1 transcription factor subunit)
- FOXM1 (forkhead box M1)
- GATM (glycine amidinotransferase)
- GNG11 (G protein subunit gamma 11)
- GRIA2 (glutamate ionotropic receptor AMPA type subunit 2)
- HES1 (hes family bHLH transcription factor 1)
- HJURP (Holliday junction recognition protein)
- HLA-DMA (major histocompatibility complex, class II, DM alpha)
- HLA-DPA1 (major histocompatibility complex, class II, DP alpha 1)
- HLA-DPB1 (major histocompatibility complex, class II, DP beta 1)
- HLA-DQB1 (major histocompatibility complex, class II, DQ beta 1)
- HLA-DRA (major histocompatibility complex, class II, DR alpha)
- HLA-DRB1 (major histocompatibility complex, class II, DR beta 1)
- HMGA2 (high mobility group AT-hook 2)
- HOPX (HOP homeobox)
- ID1 (inhibitor of DNA binding 1)
- ID3 (inhibitor of DNA binding 3)
- IER3 (immediate early response 3)
- IGF2BP3 (insulin like growth factor 2 mRNA binding protein 3)
- IL13RA2 (interleukin 13 receptor subunit alpha 2)
- IMPA2 (inositol monophosphatase 2)
- INAVA (innate immunity activator)
- ITGA6 (integrin subunit alpha 6)
- ITGAE (integrin subunit alpha E)
- JAG1 (jagged canonical Notch ligand 1)
- KIF18B (kinesin family member 18B)
- LAMB1 (laminin subunit beta 1)
- LMCD1 (LIM and cysteine rich domains 1)
- LMNB1 (lamin B1)
- LMO2 (LIM domain only 2)
- LOC728855
- MAP7 (microtubule associated protein 7)
- MCM10 (minichromosome maintenance 10 replication initiation factor)
- MCM4 (minichromosome maintenance complex component 4)
- MEGF9 (multiple EGF like domains 9)
- MELK (maternal embryonic leucine zipper kinase)
- MGLL (monoglyceride lipase)
- MGP (matrix Gla protein)
- MKI67 (marker of proliferation Ki-67)
- MTCL1 (microtubule crosslinking factor 1)
- NEIL3 (nei like DNA glycosylase 3)
- NES (nestin)
- NETO2 (neuropilin and tolloid like 2)
- NQO1 (NAD(P)H quinone dehydrogenase 1)
- NRGN (neurogranin)
- NRN1 (neuritin 1)
- NRP1 (neuropilin 1)
- NT5E (5'-nucleotidase ecto)
- NUSAP1 (nucleolar and spindle associated protein 1)
- PCSK1 (proprotein convertase subtilisin/kexin type 1)
- PHLDA1 (pleckstrin homology like domain family A member 1)
- PLAT (plasminogen activator, tissue type)
- PMEPA1 (prostate transmembrane protein, androgen induced 1)
- POSTN (periostin)
- PPARG (peroxisome proliferator activated receptor gamma)
- PSIP1 (PC4 and SRSF1 interacting protein 1)
- PTPN12 (protein tyrosine phosphatase non-receptor type 12)
- RBMS1 (RNA binding motif single stranded interacting protein 1)
- RNASEH2A (ribonuclease H2 subunit A)
- RNF128 (ring finger protein 128)
- S100B (S100 calcium binding protein B)
- SERPINA3 (serpin family A member 3)
- SFRP1 (secreted frizzled related protein 1)
- SHCBP1 (SHC binding and spindle associated 1)
- SORL1 (sortilin related receptor 1)
- SPARC (secreted protein acidic and cysteine rich)
- SPARCL1 (SPARC like 1)
- SPRY4 (sprouty RTK signaling antagonist 4)
- SRPX (sushi repeat containing protein X-linked)
- STX1A (syntaxin 1A)
- SYNM (synemin)
- TACC3 (transforming acidic coiled-coil containing protein 3)
- TIAM1 (TIAM Rac1 associated GEF 1)
- TLR4 (toll like receptor 4)
- TM4SF1 (transmembrane 4 L six family member 1)
- TMX4 (thioredoxin related transmembrane protein 4)
- TNC (tenascin C)
- UBE2C (ubiquitin conjugating enzyme E2 C)
- VCAN (versican)
- VGLL4 (vestigial like family member 4)
- WWTR1 (WW domain containing transcription regulator 1)
